# AF-67-LZ82_10uM

Organism: Homo sapiens
Source: Harmonizome dataset NIBR DRUG-seq U2OS MoA Box Gene Expression Profiles
Set type: drug perturbation
Association: gene-drug perturbation associations by differential expression of gene following drug perturbation
Measurement: gene expression by RNA-seq

Dose=10uM, 5-(2,6-Dimorpholin-4-ylpyrimidin-4-yl)pyrimidine-2,4-diamine, Phosphatidylinositol 3-Kinase alpha (PI3Kalpha) Inhibitors targeting PIK3CA (Novartis, 59507839)

Increased expression (547):
RPL13A, MRPL13, VIM, RPL19, MT2A, RPL18, RPS9, RPS11, NNMT, TIMP1, RPL28, RPL27A, RPL3, NPC2, RPS18, RPLP1, RPS19, RPS3, RPS5, CCN2, MT1E, RPL10A, RPL32, RPL15, RPL7A,
RACK1, RPS21, RPLP2, KISS1, RPL38, RPL37, C19orf33, RPL36, UBA52, EEF1D, RPS16, TAGLN, ACTG1, RPL18A, TMSB10, RPS10, RPL12, GRN, KRT17, RPS29, IL18, GPX4, SERPINE1, RSL24D1, RPL29,
UBALD2, C12orf57, RPL35A, RPS12, IMPDH2, FAU, RPL26, RPS28, RPS15, RPL23, RPL31, RPL27, ZNF581, ITGB5, ATP5MC2, SERF2, RPS27, RPLP0, NBEAL1, RPL41, RPL34, MDK, PFDN5, SLC25A6, IGFBP7,
ITM2C, CST3, RPS27A, NOP53, MZT2A, C5orf46, SSR4, RPS24, RPL35, CATSPER1, MZT2B, VPS28, CTSB, C6orf15, UBC, RPS8, KRT18, ERGIC3, RPS17, RPS4X, CD44, GAS6, ETHE1, HMGA1, POLR1D,
RPL4, SELENOM, RPL30, ALKBH7, RPS25, HLA-E, RPS20, HDAC5, EEF1A1, COX6B1, RPS13, WDR45, PMEPA1, RPSA, UBB, RPL22, ZNF90, MAGED2, PPP3CA, NENF, CAV1, RRAS, TSTD1, ABTB1, EIF1,
ETV4, LRRC75A, PHB2, BEX2, EIF3K, BLOC1S1, TIMP2, HLA-A, IER3, CD63, YIPF3, RPS26, UBXN1, RPL37A, GABARAPL1, EIF3D, SMIM29, CLPTM1L, CSNK2B, UBXN6, CHURC1-FNTB, MFGE8, TMEM256, EIF3L, RNASEH2A,
NDRG1, COL4A2, TPM2, PCSK1N, MYL12B, SQSTM1, GLRX, TXNIP, MAFF, LETMD1, GABARAP, RPL9, RPS7, COX5B, RBMS2, DDTL, TMEM258, AURKAIP1, TP53I3, GRINA, POLD4, RPL5, CCDC142, ID1, DLGAP4,
NME1-NME2, SAT2, DNPH1, LGALS1, APEX1, MPG, LRRC8A, NDUFAF3, MCRIP1, TXNRD2, DDOST, PHC2, RPL14, TRAPPC6A, HRNR, FUOM, PRDX5, ITGA3, SERPING1, EIF3H, HEXA, TNFRSF12A, MXD4, GRHPR, OXA1L,
HCFC1R1, RPS23, RPL39, RPL36A-HNRNPH2, YPEL3, MYL12A, SMDT1, MFAP2, NPDC1, S100A6, OST4, RPS6, EDN1, FN1, IFITM2, ABHD14A-ACY1, PAGE2B, GMFG, RNASEK, SPSB3, RPP25L, RPS2, HLA-B, SFTPA2, PPP1R13L,
RPL23A, RXRB, SSR2, COMTD1, RPL36AL, SLC25A37, FST, VSTM1, SCAND1, CDT1, TMEM45A, LY6E, NBR1, SLC29A1, MAF1, EIF3G, FBXO32, CLIP3, TMEM141, ETNK2, PQBP1, S100A13, FCGRT, HBP1, TPT1,
EXOSC5, RPL6, ATRAID, FAM89B, APLP2, TMEM219, CD59, PPP1R15A, PCBP2, YIF1B, BOK, RPS3A, IGBP1, YPEL1, MT1H, PLCD3, NDUFB4, MPST, TRIP6, TGFB1I1, AMIGO2, CTSD, PTPN18, DPP7, C8orf82,
UNC13D, EEF1B2, DNMBP, LRP10, PABPC1, TRPT1, MRC2, RNF181, SSR3, SELENOH, ZYX, CTSF, FLNA, WIPI2, WBP1, CDKN1C, FRMD6, MMP2, PIK3IP1, CSKMT, TLE5, NUCB1, CTDSP1, GOLT1A, MAFK,
AIG1, SLC41A3, RFNG, RPS15A, VMP1, SUMF2, SNRPD2, KIFC3, GSTO1, MFAP5, NOSIP, SHC1, PDGFB, EFEMP2, RPL7, MFSD2B, ECI1, MGST3, NT5C, NATD1, COMMD6, MTURN, IFNGR2, TOMM7, FKBP2,
TMBIM6, TMEM101, SLC25A5, SLC25A3, CADM3, GSTZ1, OPTN, NFKBIL1, CD99, GADD45B, NME3, RBMX, VAT1, RPP21, BCKDHA, RFPL4AL1, BAG6, ILK, UXT, TNIP1, ACD, KRT7, ANKRD1, IFI27L2, TMEM134,
GPAA1, TAF10, PGLS, EPHA2, NOB1, SHARPIN, LIMS2, EVA1A, POLL, CITED2, EIF3F, TNNI3, SNAPC2, MT1X, RBCK1, CD151, RNASEH2C, CRTAP, SYCE1L, APH1A, HIGD2A, METTL27, MYL6B, ITGA2, AKR1A1,
RABAC1, RNF5, CIRBP, CTDSP2, HHIP, SH3PXD2A, DMKN, PEX10, COL6A2, SCRN2, CHMP1B, SLC39A13, SPTBN1, PLXNA2, COL22A1, KLHDC8A, PIGT, PLP2, JAGN1, HLA-C, ANG, JOSD2, COQ8A, PSMB4, WASF2,
MRPL10, C11orf71, SCX, RPL21, LAMB3, PLEK2, PSMD4, PTTG1IP, MYO1E, COX4I1, KLHL24, ZNF524, ZDHHC24, PPP1R35, CSNK1E, DGAT1, EGFL7, GTF2IRD2B, RPL17-C18orf32, COX6A1, TRMU, FAAP20, ABHD14B, OS9, IFFO1,
NUDT22, LTBP3, PIN4, MIMS2, ORAI3, SYF2, GPR176, FKBP10, C11orf68, FXYD5, CASP4, ERCC1, CYTL1, CD40, CCNI, KCTD11, TLCD5, CARD11, PCDH1, CUEDC2, WDR13, SEC14L5, CLEC11A, AHCY, C1D,
PLK3, MYL9, SUPT4H1, SAA2, A1BG, DHPS, CLSTN1, NDUFB11, EIF3C, ETV5, CORO2B, MARK4, BCAM, RGL2, UROD, CDIPT, GALNT9, MRNIP, GSTK1, TSEN34, PABPC4, HSD17B14, AUP1, SURF1, SEZ6L2,
TMEM120A, P4HB, NLE1, RPL11, PDGFRB, LIMD2, RNPEPL1, PNPLA2, MYADM, PLD3, DYSF, SMIM26, ERP29, DMAC1, FBXO46, PLXNB2, BLVRB, TLR4, SELENOP, STK32C, ACAP1, ARHGEF28, MAST4, PRAF2, MUC12,
MRPS33, THBS1, ZNRD2, PGM5, CHMP2A, EIF3M, EIF4B, DRC4, PSG4, MYH9, NEDD9, INO80B, CLCN7, EEF2, ESM1, ACTR1B, FTL, RPAIN, CTSL, SYTL3, DALRD3, C1orf50, PPIB, LRRC41, COPA,
RIN3, CYS1, ARSA, CLIC1, COL4A1, TMEM69, CRIM1, HAUS4, TMED4, ESRRA, YBX3, PSEN1, EXD3, DPM3, CDK5RAP3, TUBA3E, TP53I13, COMT, ARHGEF18, ZNF853, CHGA, HEBP1

Decreased expression (708):
SCD, EIF4EBP1, TPI1, DDIT4, CENPM, MTHFD2, SDF2L1, DHRS2, COTL1, PRDX1, NDUFAF8, PDLIM1, PGK1, DHCR7, SDC1, ENO1, RRM2, HSPA1A, REXO2, TFRC, OAZ1, TFDP1, CENPX, TUBG1, BIRC5,
TUBA1B, PHGDH, TUBB4B, MYBL2, HNRNPAB, UPP1, RANBP1, GPC1, MTCH1, NME1, DTYMK, VPS72, CYCS, PSMD2, CALB2, CHAC1, YWHAQ, AP1M2, TIMP3, POLR3K, PRELID1, ATP5MC1, TXNL4A, TMSB4X, SH3D19,
DNAJC9, RRP36, LDHA, TK1, RNF187, POP7, DNAJA1, EDARADD, MCM3, FADS2, DHCR24, DNMT1, CCNE1, PPIF, PSAT1, GLS2, GSTM4, PDZD2, ACOT7, EDN2, SRSF7, ERG28, GPT2, MAGED1, RBM14-RBM4,
HMGCS1, PFDN1, SRMS, ELAVL1, FEN1, FKBP4, XRCC6, PFN1, EIF2S1, YBX1, EIF4G2, FASN, NOP56, SERPINH1, HNRNPA2B1, PGP, DNAJB1, EI24, THY1, KRT10, C11orf24, LSM4, MRPS34, CSE1L, JPT1,
EIF3B, CRELD2, RAB5IF, AKR1B1, KRT75, HMBS, NEFL, HNRNPD, SUMO2, PSMD3, HSPB1, MAGEA3, CDC6, SNRNP25, ATP6V0C, DYNLL2, TYMS, PRPF19, DENR, TOMM5, MRPS7, DCTPP1, DEF8, LSM7, CYB5A,
PLCXD1, NDUFS6, SLC25A21, HSP90AA1, SRSF3, GINS4, SNRPG, CDC45, GPATCH4, DNAJC8, CALM1, ATOX1, DNAJC5, RPS6KA1, LRRC59, SRSF2, P4HA2, MELK, SIVA1, TMEM109, TUBA3C, ZCCHC17, HACD3, MRPL30, LRR1,
ECHS1, SRSF9, LOC112694756, RNPS1, TEDC2, STMN1, TIMM8B, LSM10, ZWINT, SREBF1, MSMO1, RAN, STIP1, LETM1, YWHAH, FDFT1, HSPE1, AAGAB, CCDC167, ERH, KPNB1, PEF1, PSMG3, ADIPOR2, TIMM13,
RFC2, SOAT2, TUBB6, NUP62, LRRC20, RAB7B, PSMD1, MICOS10, RPN1, UQCC2, PSMA7, DBI, HNRNPDL, UBAC1, LMBR1, PGAM5, NME4, MRPL20, SEPTIN11, YRDC, SNRPA1, UQCR10, CENPO, PSMD11, NES,
IRAK1, CRABP2, NUDT15, STARD4, SLC25A10, TRIP13, GINS2, PRDX3, PIKFYVE, CEBPG, USB1, ABCF1, CNN3, UBL4A, CBX1, MAGEA1, PCMT1, CNDP2, POLR2E, VCP, FADD, TBCD, ARPC1A, POLD2, YWHAG,
TCF19, NDUFB2, RBM8A, AP2M1, UBE2F, USP39, MCM5, PGAM4, MTHFD1, DCBLD2, PUF60, CDK2AP1, FOXM1, HDGF, CCDC137, USP5, SFPQ, NAA38, PSMC3IP, CUEDC1, ARL4C, YKT6, SUPT16H, ITGAE, MCM6,
TUBB2B, POLR2J, CCT5, TUBB2A, SNRPC, DDX3X, PITPNB, NDUFA9, TXN2, LSM1, SRP14, MAPK1IP1L, HNRNPM, FANCA, MRPL41, RAP2B, MAB21L4, PKM, EBNA1BP2, TENT5B, SLC39A14, ERVK3-1, PSME3, UBE2N, VLDLR,
E2F1, TMEM14A, SLC1A5, BIK, AHSA1, CENPW, CSK, MARCKSL1, CNOT9, CKAP4, TRIM16, TIMM23, DTL, SRFBP1, NOL12, JDP2, SAFB, CCND3, MVK, NTHL1, RUVBL1, PACSIN3, TXNDC5, EIF5AL1, SNN,
SKA2, CMSS1, GMNN, TMEM37, PBK, CAVIN1, TMED9, LAPTM4B, TPST2, TIMCC, MRPS10, TOMM40, PACSIN2, LMNA, MICALL1, PTMA, CELF1, HRCT1, ATAD3B, DAG1, PARP2, PCYT2, ARPC1B, CCT6A, TSEN15,
LAMTOR5, POLR1B, SLC7A5, GLIPR2, CYB5B, RTN4, NUDT16L1, KCNJ3, RAB8A, SND1, TCOF1, DDX19A, PSMC4, MRFAP1, NEK6, ICMT, SLBP, VEGFA, FAM107B, ALDH9A1, DPH3, EMC8, PDXK, DYNLL1, UQCC3,
UBE2C, TAF13, PPY, FKBP9, GNB1, CDK2AP2, BUD31, DHX15, ATP6V0B, C1QTNF2, ATP5PF, HRAS, ARF3, RFK, UBE2L3, PKMYT1, CHAF1B, PPM1G, PRPF4, MOB3B, ARL4D, SH3BGRL3, PDAP1, KIF18B, EIF2S2,
AURKA, SLC31A1, RARRES2, ABCF2, IMPDH1, GPX1, JPT2, BOP1, SLC5A6, NOLC1, IDH1, PYCR1, ANKRD40, PTGES3, WDHD1, GTF2A2, POLR1A, NQO1, YWHAZ, ABHD12, ARL6IP5, CDC123, GMPPB, FSCN1, PRKAR2A,
ITPKA, SRSF1, SCAF1, EIF4A3, BNIP2, G3BP1, NOC2L, GLO1, SSRP1, EIF6, MORF4L1, SAE1, RBM3, AP2S1, BABAM2, RANGAP1, CYB561, LCLAT1, RUSC1, PPHLN1, S100A10, TIMM17A, NCAPH2, ANAPC7, CA12,
INPP5J, HCFC1, PUSL1, RAD51C, ACO1, POLR2D, UBE2K, FGF21, LPIN1, EHD4, PSMD14, TIMM44, CDK4, ILF3, ARPC2, MFSD2A, TOMM34, EXTL3, DYNLT1, ADNP2, ORC6, MAPKAP1, CTCF, CMC2, HMOX2,
MPP2, PSPH, LLPH, CAPZA1, ATP5MC3, FTSJ3, GET4, PPP4C, PSMC3, ACLY, MCM10, TUBGCP3, PHLDA2, RAP1GDS1, UQCRQ, MRPL48, MAP7D1, PSMD7, MPRIP, MTHFD2L, CAPN2, PCBP4, POLA2, EIF2B3, TRA2B,
ATAD3A, CDKN3, C1orf122, EID1, NELFCD, DPYSL5, YTHDF2, SPATA2, NTMT1, CLMB, SLC1A4, EMP3, NUDC, CNN1, CEBPB, DDX1, RACGAP1, CLTC, TMEM14B, DCUN1D5, CHCHD1, MANF, RNASE7, XRCC3, INTS7,
PRKDC, ARPC5L, XPO1, MPC1, GUK1, EIF4E2, MLEC, MPZL1, HTATSF1, PLEKHJ1, KDELR2, ANLN, CCL26, DDIAS, MCM7, RAB26, UQCRC1, EFTUD2, RTF2, CBX2, CALR, ANAPC5, USP32, MICA, UBE2J2,
FSD1, ADNP, BMS1, TAC4, GDE1, IMMT, ESYT1, HSD17B10, MMACHC, GP6, ADORA1, PSMD8, TMEM106C, PLK2, PTS, TPX2, C12orf75, PPID, LCTL, SNRPB, MCM4, C1orf174, ARRB1, PLEKHG3, KTN1,
TEDC1, BCL7B, PFDN2, TNIP2, SAC3D1, COMMD5, CKS1B, VDAC1, QDPR, UQCRFS1, RMDN3, CCT2, ATPAF2, APLP1, EPB41L3, VTA1, ZNF511, C19orf25, AUNIP, CCZ1B, CLDN4, TIMM22, MTLN, ADI1, NF2,
SLC25A1, AFG3L2, CDCA2, SCO2, PREB, CDC25A, POLDIP2, TMEM97, ARPIN-AP3S2, HSBP1, TACC3, RAD54L, CDIP1, SLC66A2, HSPBP1, PSMA1, SLC6A9, LDHD, SNRNP40, NUP93, SMARCA4, SRP19, MKNK2, LMAN2L, HAUS8,
PLCB3, CFAP20, AP1S1, ITGB1BP1, SUV39H1, MRPS26, TSLIG3B, RRP7A, MED10, NR2F6, PYGB, CRYAB, TYW2, KRT14, TAF6, SAR1A, AK1, BMP7, DDX56, ACOD1, PGRMC1, NUP188, CIAPIN1, SYNCRIP, NCS1,
PSMD13, MID1IP1, MRPL49, MAGEA12, MRPL14, WDR76, EIF5, CCNC, MAP1B, MIMS1, RAB1A, GNA12, NLRP2B, METTL21A, SLC6A4, MAGEA4, TTC1, PDIA6, TIGAR, MKI67, ADRM1, UNG, PTGES2, TMEM167A, ASPHD2,
PPIL1, ARMC8, B4GALT1, LUC7L3, PSMB5, JUND, TIMM50, WDR5, KIF2C, IER3IP1, PCBP1, SLC27A4, S100A11, INPP5E, GRPEL1, XPO6, RASSF4, HIGD1A, BUB1B, SAR1B, PSMC5, ALDH3A2, SEPTIN2, TNFSF9, PDSS1,
NXPE3, SPCS3, PSMA3, MRPL12, PCNA, QSOX2, FTSJ1, ALKBH5, ACSL3, SPAG5, MYL6, ANXA6, AP1B1, AP1S3, THAP12, CCT7, MCU, NEDD8, RAD23B, ADGRG1, POTEF, ASF1B, DUS2, TARBP2, ANKRD52,
TARDBP, ATP1B1, PTCD3, MRPL18, LMNB1, ETF1, HES6, TUSC2

Link: https://pubchem.ncbi.nlm.nih.gov/compound/59507839
